Organism: Homo sapiens
Source: CM4AI KOLF21J CRISPRi Gene Perturbation Atlas, Harmonizome

Up-regulated genes (279):
ABCC3, ABTB1, ACKR2, ACSBG2, ADAM20, ADAM7, ADAMTSL1, ADGRF5, ADSL, AGBL4, AKIRIN2, ALDOB, ALG10B, ALX1, ANKRD30A, ANKRD30B, ANKRD40CL, ANO10, AP1AR, APLN, AQP3, AQP7, AQP8, ARL13A, ARSB,
ASGR2, ASTL, BAG4, BAHCC1, BCAP29, BCL2L15, BEST3, BEX5, BICC1, BLNK, BOD1L1, BRINP2, BTNL8, C12orf71, C1orf141, C1orf162, C3orf80, C7orf57, C9orf152, CAMK2B, CAPN14, CCDC13, CD38, CHRM4, CIMAP1C,
CKLF, CLCF1, CLDN9, CLEC20A, CNPPD1, COQ3, CPHXL2, CRH, CRHBP, CRYGA, CSRP3, CSTL1, CXCR5, CYB561D1, DBNL, DCP1B, DCST1, DGAT2L6, DLAT, DLX3, DNAJB13, DPP6, DRC1, DSG3, EFEMP2,
EPCAM, EPN3, ERAP2, ERN1, ETDC, ETV3L, EXOC3L1, FADS3, FADS6, FAIM, FAM228A, FAM43B, FGF6, FGF8, FMOD, FMR1NB, FOXL1, FOXS1, FRMPD2, FSHR, GABRB1, GABRR3, GALR2, GARIN6, GASK1A,
GATA4, GC, GJB6, GLB1, GML, GOLGA8T, GPD1, GPR149, GPRASP2, GRAP2, GREM2, GYG1, HACD2, HAL, HAPLN2, HLA-DMB, HLA-DPA1, HOXB9, HSD17B13, HTR5A, ICAM2, IL17D, IL31RA, INHBC, INKA1,
KCNJ15, KIF12, KLK15, KRT86, LCT, LGALS14, LOC124902436, LPO, LTB, LTF, LY6G6D, MAG, MAGEA4, MAGIX, MAMDC2, MEPE, MMP3, MNX1, MRPL53, MS4A15, MUSTN1, MX2, MYBL2, MYBPHL, MYEOV,
MYL7, NAP1L2, NCMAP, NCR3, NECAB2, NFE2, NHLRC4, NOBOX, NPIPB15, NR1I3, NR5A1, NRAS, NRDE2, NXPE2, OAZ3, OSTN, OXER1, PCDHGA2, PCDHGB3, PCDHGB4, PCP4L1, PDE6H, PDYN, PDZD9, PIEZO1,
PIK3C2G, PLEKHB2, PLEKHD1, PLEKHF2, PLIN1, PNMA6F, POMC, PON3, POTEI, PPP1R16B, PPY, PRCD, PRR23A, PRSS2, PRSS21, PRSS54, PRTN3, PSKH2, PTGIR, PTH2, PTP4A1, PTPN22, PTPRQ, RANBP3, REM2,
REN, RFC5, RILPL1, RNF144B, RPH3AL, RPS24, RPS3, RRAD, RTBDN, RWDD3, SAP30L, SAV1, SCAND3, SELE, SEPHS2, SERINC3, SGCG, SH3TC2, SIGLEC15, SIM1, SIT1, SIX2, SLC22A14, SLC28A2, SLC2A4RG,
SLC36A2, SMIM41, SOX15, SPACA5, SPAM1, SPATA31H1, SPINK6, SPINK9, SSX1, STARD6, SUCLA2, SVOP, TARS1, TBC1D26, TCAP, TEKT2, TEX264, TICAM1, TINF2, TLR1, TLR2, TMEM139, TMEM217, TMEM258, TMPRSS15,
TNFRSF17, TOP1MT, TP53I13, TPTE, TPTE2, TREH, TREM1, TTLL10, TUBA3D, UNC13C, VPREB3, VSIG2, WDR26, WDR64, ZBED6, ZBTB16, ZC3H11B, ZC3H11D, ZNF285, ZNF384, ZNF575, ZNF578, ZNF750, ZNF761, ZNF766,
ZNF804B, ZNF85, ZNF850, ZNF99

Silenced gene: CLBA1
